Set: GSE126463_0_v_2_pomalidomide_human
Species: Homo sapiens
Database: Harmonizome dataset RummaGEO Drug Perturbation Signatures
Description: control kd disease multiple myeloma /variation knockdown non treated mm.1s human cell line peripheral blood vs arid2 kd disease multiple myeloma /variation knockdown non treated mm.1s human cell line peripheral blood (RummaGEO, )
Study: GSE126463
Link: https://rummageo.com/term-search?q=GSE126463
Set type: drug perturbation
Association: gene-drug perturbation associations by differential expression of gene following drug perturbation
Measurement: gene expression by RNA-seq

Increased expression (778):
ABCB6, ABHD17B, ABHD4, ABLIM1, ABTB1, ACBD5, ACSL5, ADAM28, ADCY1, ADRB2, ADTRP, AEN, AGL, AGO4, AGPAT3, AHI1, AIFM2, AIMP2, AKIRIN1, AKR1C3, AKT1S1, AMER2, AMMECR1, AMZ2, ANAPC16,
ANK3, ANKRA2, ANKRD44, ANKRD50, ANKRD52, ANXA4, ANXA7, AP1M1, AP2A1, AP2M1, APBB3, APOBEC3C, APOBEC3H, APOL1, APPL2, ARAP1, ARB2A, ARFGAP2, ARHGAP6, ARHGEF11, ARID5A, ARID5B, ARL2, ARMC9, ARPC1A,
ASAP2, ASCC3, ASTN2, ATG4D, ATG9A, ATOSA, ATOX1, ATP10B, ATP10D, ATP6V0A1, ATP8A1, AURKAIP1, B4GALNT1, BABAM2, BACC1, BAD, BAG6, BAK1, BAX, BBC3, BBLN, BBS4, BCL11B, BCL2L11, BICD2,
BLNK, BLTP1, BLTP3B, BLZF1, BMAL2, BMF, BRD2, BSG, BTBD3, BTBD9, BTG1, BTN2A2, BTN3A1, C1QTNF6, C1R, C2CD5, C2orf68, CA2, CADM1, CALCOCO1, CAMK2D, CAPNS1, CARMIL1, CASC3, CASP1,
CASP4, CAV2, CC2D1B, CCDC144A, CCDC57, CCDC7, CCDC90B, CCDC93, CCND2, CD200R1, CD28, CD70, CD74, CD80, CD86, CDC14A, CDC34, CDC42BPA, CDC50A, CDK6, CDPF1, CELF2, CELSR3, CFL2, CHIC1,
CHST15, CIAPIN1, CIC, CILK1, CIZ1, CLDND1, CLN5, CLSTN1, CLYBL, COG4, COG7, COPS7A, COQ8A, COQ9, COX20, COXFA4, CPEB3, CPM, CPNE3, CREBBP, CREBL2, CRY2, CSF2RB, CSNK1G1, CSRNP2,
CTDSP1, CTNNB1, CTSD, CXCL10, CYB5D2, CYB5R1, CYREN, CYSLTR1, DAG1, DAPK1, DAPK3, DAPP1, DCBLD1, DCP1B, DCTD, DCTN4, DDB2, DEAF1, DENND2B, DENND4B, DGAT1, DGAT2, DGKG, DKK1, DLGAP3,
DMAP1, DNAJB12, DPF2, DPH1, DPH6, DPP9, DRAM1, DSCAM, DSTYK, DUSP16, DVL1, DVL3, DYNC2H1, DYNC2LI1, DYNLT3, DYRK1B, EDA2R, EEF2, EEIG1, EHD1, EI24, EIF2AK3, ELF2, ELMO1, ENDOV,
ENTPD5, ENTR1, EPC1, EPC2, EPN2, ERCC1, ERCC6, ERLIN1, ERMARD, ESRRA, ESYT2, ETS1, EVC2, EXOC6B, EXTL3, EZH1, FAM117A, FAM124A, FAM162A, FAM167A, FAM169A, FAM222B, FAM234A, FAM50A, FASN,
FAT1, FBRS, FBXL18, FBXO10, FBXO22, FCHSD1, FCMR, FCRL6, FDXR, FEZF1, FGD4, FHL2, FLRT3, FLYWCH1, FMNL1, FOXJ2, FOXK1, FOXO4, FOXP1, FRA10AC1, FUCA1, FUNDC2, FURIN, FYCO1, GABARAPL1,
GADD45A, GALC, GALNT15, GAMT, GBP4, GCLC, GCNT2, GDI1, GFRA1, GLG1, GLS2, GNG7, GNL3L, GNPDA1, GOLGA1, GOLGA8A, GOLGA8B, GOPC, GPCPD1, GPR174, GPRIN1, GRHL3, GSDMD, HBD, HECW1,
HELZ2, HEXA, HEXIM1, HGSNAT, HHAT, HIF1AN, HIGD2A, HIPK1, HIVEP1, HLA-DRA, HLA-DRB1, HLA-DRB3, HMGCL, HMOX1, HRAS, HS1BP3, HS3ST1, HS6ST1, HSDL1, HSDL2, HSPA8, HSPG2, ICAM3, IDS, IER5,
IFT27, IGFBP3, IKZF3, IL10RB, IL12A, IL16, IL1RAP, IL23A, IL2RG, IL6ST, INAFM2, INKA2, INPP1, INPPL1, IP6K1, IP6K2, IPO13, IQCN, ISCU, ISG15, ITGA8, ITGB8, ITLN2, ITPKB, ITPKC,
JARID2, KCNA2, KCTD13, KDM2A, KDM3B, KHNYN, KIAA1191, KIAA1217, KIAA1549L, KIF1C, KIFAP3, KLC4, KLHL21, KLHL28, KLHL3, KLHL4, KLRC1, KREMEN1, LAMC1, LAMP3, LAPTM4A, LAPTM5, LARGE1, LCA5, LDB2,
LEF1, LGALS9C, LIN7A, LMBR1L, LPIN1, LRFN3, LRRC49, LRRC70, LTAP1, LXN, LY9, MAGI2, MAMDC4, MAN2B1, MANEAL, MAP2K2, MAP2K4, MAP3K10, MAP3K13, MAP4K4, MAPK6, MAPRE2, MAPRE3, MAPT, MARK4,
MAU2, MCRIP1, MDM2, MED12, MED16, MEF2D, MEGF8, MERTK, MGAT5B, MIER1, MINDY1, MINK1, MLLT1, MOB3A, MOGAT3, MORF4L1, MPZ, MPZL3, MREG, MRFAP1, MRPL15, MRPL24, MRPL41, MRPS24, MTFR1L,
MTMR3, MTX3, MXD4, MYO5B, MYT1, N4BP2L1, NABP1, NAMPT, NAV2, NBPF14, NBPF19, NBR1, NCK2, NCMAP, NDNF, NDRG3, NDST2, NDUFA5, NDUFAF6, NDUFB10, NDUFB5, NDUFB9, NDUFC1, NECTIN1, NECTIN3,
NEDD4L, NEK8, NEK9, NEURL1, NFKB2, NFKBIE, NFKBIZ, NFRKB, NGRN, NIPSNAP2, NKIRAS2, NLRP1, NOL3, NOTCH1, NOTCH2, NOTCH2NLB, NPLOC4, NPTN, NR1H2, NR2F2, NRBP1, NSF, NSMCE3, NT5E, NTPCR,
NUDT14, NUGGC, NXF1, OFD1, OGDH, OMA1, ORAI3, OSBPL1A, PAK4, PAQR4, PARP10, PARP12, PARP14, PATZ1, PCDH1, PCDHA4, PCED1A, PCNA, PCTP, PCYOX1L, PDCD1LG2, PDCD4, PDE3B, PDE4B, PDE4D,
PDK2, PDLIM3, PER1, PEX12, PEX6, PGLS, PHF1, PHF2, PHF21A, PHKA1, PHLDA3, PHPT1, PI4KB, PIAS4, PIGU, PIK3IP1, PIP4K2C, PIR, PLA2G15, PLA2G4C, PLCB1, PLCG2, PLCXD2, PLEKHA8, PLEKHB2,
PLEKHM2, PLK2, PLK3, PLSCR1, PLXNB2, PLXNC1, PMVK, PNPLA6, POC1B-GALNT4, POFUT2, POLH, POLM, PPIF, PPIL2, PPM1D, PPP1R11, PPP1R15A, PPP2R2D, PPP6R2, PRDM1, PRDM4, PRICKLE2, PRKAG2, PRKAR1A, PRKCE,
PRR29, PRRC2B, PSMB4, PSMB5, PTPN14, PTPN23, PTPRD, PTPRM, PXK, PYGO2, QTRT1, R3HCC1, RAB11FIP1, RABGAP1L, RALGAPA1, RALY, RASGRP3, RASSF4, RASSF6, RBM22, RBMS1, RBSN, RCSD1, RELB, REPIN1,
RETREG2, RETSAT, REV3L, REXO1, RFFL, RFX5, RFX7, RGS1, RGS14, RINL, RND3, RNF103-CHMP3, RNF11, RNF14, RNF19A, RNF19B, RNF207, RNF44, RNPC3, RNPEP, RPGRIP1L, RPS27L, RRAGA, RSRP1, RTCB,
RTF2, RTL5, RUBCN, RUNDC1, RUNX3, SAFB2, SCAND1, SCNN1G, SCRIB, SDHC, SEC14L1, SEC14L2, SELENON, SEMA4B, SERPINI1, SESN1, SF3A2, SGK1, SGPL1, SGSH, SH3GL1, SHANK3, SHISA5, SHROOM3, SIPA1L1,
SLC12A6, SLC12A7, SLC17A5, SLC18B1, SLC25A20, SLC25A4, SLC2A12, SLC2A13, SLC2A3, SLC35A4, SLC35D1, SLC39A13, SLC49A4, SLC5A6, SLC7A6, SMPD1, SMURF1, SNN, SNPH, SNX12, SOCS4, SOD2, SORCS3, SOS1, SOWAHB,
SPRED1, SQSTM1, ST3GAL1, STARD10, STAT4, STBD1, STIM2, STK11IP, STK36, STK4, STN1, STON2, STRIP2, STX6, SULF1, SWI5, SYNE1, SYNGAP1, SYNGR2, SYT12, SYTL2, SZRD1, TAF9B, TANC2, TAOK1,
TAOK2, TASL, TBC1D1, TBC1D17, TBC1D25, TBC1D9B, TBCCD1, TCEAL1, TEAD1, TEC, TET2, TET3, TGFBR2, TGIF2, TIMMDC1, TK2, TLE5, TLR4, TM7SF3, TMBIM1, TMEM127, TMEM129, TMEM131, TMEM140, TMEM179B,
TMEM184B, TMEM229B, TMEM250, TMEM52, TMEM63B, TMEM74B, TMEM80, TMEM87A, TMPRSS2, TNFRSF10B, TNFRSF10D, TNFRSF14, TNFSF9, TNIP2, TNNT1, TOB1, TOM1L2, TP53BP1, TP53I3, TP53INP1, TP53INP2, TPBG, TPGS1, TRAF1, TRANK1,
TRIAP1, TRIB1, TRIM2, TRIM37, TRIM69, TRIP10, TSPAN17, TSPYL1, TSTD1, TTC12, TTC32, TTPAL, TXK, UBE2QL1, UBE3C, UIMC1, ULK1, UNKL, UPF3A, UQCRC1, URGCP, USF1, USP19, USP48, UTRN,
UVSSA, VAMP2, VANGL2, VPS25, VPS26C, VPS4A, VRK3, VWA7, WASHC1, WDR17, WDTC1, WHRN, WIPF1, WIPF2, WIPI2, WNT5B, WSCD1, WWOX, XBP1, XKR8, XPC, YEATS2, YJU2B, YOD1, ZBTB18,
ZBTB7B, ZCCHC14, ZDHHC14, ZDHHC18, ZEB1, ZHX2, ZMAT3, ZNF213, ZNF236, ZNF267, ZNF322, ZNF333, ZNF337, ZNF37A, ZNF496, ZNF512B, ZNF532, ZNF658, ZNF672, ZNF692, ZNF775, ZNF780A, ZNF784, ZNF862, ZNFX1,
ZSCAN26, ZSCAN29, ZXDC

Decreased expression (1305):
AACS AAGAB AARS1 ABCB10 ABI1 ABI2 ABRAXAS2 ACACA ACBD3 ACBD7 ACLY ACOX1 ACSF2 ACSL3 ACSL4 ACSM3 ACTN1 ACTR3 ADAM10 ADAM15 ADAM17 ADD2 ADD3 ADGRG5 ADNP2
AGTPBP1 AIG1 AIRIM AKR1B1 ALDH5A1 ALG2 AMOTL1 ANAPC1 ANAPC13 ANAPC5 ANLN ANP32E ANXA2 AP1G1 AP3S2 APOBEC3B APOL6 APP AQP3 ARF1 ARFGAP3 ARFGEF2 ARHGAP11A ARHGAP15 ARHGAP19
ARHGAP35 ARHGAP9 ARID2 ARL3 ARL4C ARL8B ARPC1B ARPC2 ARPC5L ARSI ASB2 ASF1B ASPM ATAD1 ATAD2 ATAD5 ATF4 ATF7IP ATG5 ATP11B ATP11C ATP1A4 ATP2A2 ATP2B4 ATP5F1B
ATP6V0E1 ATP6V1C1 ATP6V1D ATP8B2 AURKA AURKB AZIN1 B3GNT2 B3GNT9 B4GALT2 BARD1 BAZ1A BET1 BFAR BHLHA15 BID BIRC5 BLM BLMH BLOC1S2 BLTP3A BMP8B BOLA2B BRCA1 BRCA2
BRI3BP BROX BTN3A3 BUB1 BUB1B BUB1B-PAK6 BUB3 BZW2 C12orf75 C16orf54 C1orf21 C21orf58 C4orf46 CACNB1 CACNB3 CACYBP CALM1 CALM2 CALR CALU CAMK1D CAMK2A CANX CAP1 CARS1
CASP10 CASP7 CBX5 CCDC14 CCDC18 CCDC34 CCDC51 CCDC85C CCNA2 CCNB1 CCNB2 CCNC CCNE1 CCNF CCSAP CCT5 CCT8 CCZ1B CD151 CD164 CD226 CD276 CD46 CD63 CD79B
CD9 CD99 CDC20 CDC25B CDC25C CDC27 CDC37L1 CDC45 CDC6 CDCA2 CDCA3 CDCA5 CDCA7L CDCA8 CDHR1 CDK1 CDK14 CDK18 CDK2 CDK2AP2 CDK4 CDR2 CDT1 CEBPB CEBPG
CEMIP2 CENPA CENPE CENPF CENPI CENPL CENPN CENPU CENPW CEP128 CEP152 CEP20 CEP295 CEP55 CEP57 CEP70 CEP97 CERCAM CERK CERS6 CHAC1 CHAF1A CHAMP1 CHCHD1 CHCHD2
CHCHD3 CHD1L CHD6 CHD9 CHEK2 CHI3L2 CHML CHMP5 CHPF CHUK CIAO2B CIP2A CKAP2 CKAP2L CKAP4 CKAP5 CKS1B CKS2 CLDN10 CLIC4 CLINT1 CLN6 CLOCK CMBL CMC2
CNDP2 CNN2 CNOT1 CNOT6 CNOT7 CNOT9 COA1 COASY COL4A3 COMMD10 COMMD2 COPE COPG1 COPS8 CORO1A CPAP CPNE8 CREG1 CSDE1 CSNK2A2 CSRP1 CSTF1 CTDSP2 CTDSPL CTNNA1
CTPS1 CTSS CUL2 CXCR3 CXXC4 CXXC5 CYB561 CYB5B CYCS CYFIP1 CYP26A1 CYP51A1 DARS2 DAXX DAZAP1 DBF4 DBF4B DBI DCAF1 DCAF16 DCP2 DCTN5 DCUN1D5 DDB1 DDIAS
DDOST DDR2 DDX18 DDX39A DDX41 DDX5 DDX56 DENND3 DEPDC1 DEPDC1B DERL1 DERL2 DERL3 DESI2 DHCR24 DHCR7 DHDDS DHFR DHRS1 DHTKD1 DHX33 DHX9 DIAPH3 DLGAP5 DNAJB11
DNAJC3 DNAJC5 DNAJC9 DNM1L DNMT1 DPY19L3 DSCC1 DSEL DSPP DTL DTYMK DUSP5 DUSP7 DYRK4 DZIP3 E2F1 E2F2 E2F8 EAF1 EBNA1BP2 EBPL ECT2 EDEM1 EDEM3 EDRF1
EEF1AKMT2 EEF1B2 EFHD2 EFNA4 EGFL7 EGLN2 EHD4 EID1 EIF1AX EIF2AK1 EIF2S2 EIF2S3 EIF3A EIF4A1 EIF4EBP1 EIF4G1 EIF4H EIF5AL1 ELOVL5 ELP3 EMB EMC1 EMC9 EME1 EMID1
EMP2 ENC1 ENOSF1 ENOX2 ENTPD7 EPAS1 EPB41 EPB41L2 EPS8L2 ERFE ERH ERI1 ERLEC1 ESCO2 ESPL1 ESYT1 ETF1 EXOSC2 EXOSC5 EYA3 EZH2 F13B FABP5 FAM107B FAM120A
FAM174B FAM89A FANCD2 FANCI FANCM FAR1 FARP1 FBXO41 FBXO48 FBXW2 FDFT1 FDPS FECH FEN1 FERMT3 FERRY3 FHOD1 FICD FKBP11 FKBP4 FLII FLOT2 FOXK2 FOXM1 FOXN2
FOXRED1 FXYD5 FYN G3BP1 GALE GALNT14 GALNT6 GANAB GARS1 GART GAS7 GATM GDF11 GEN1 GFPT1 GGA2 GHITM GID4 GIGYF2 GINS3 GJB2 GLDC GLE1 GLO1 GLRX
GM2A GMNN GMPR2 GNAI3 GOLGA8S GOLGB1 GORASP2 GOT2 GPC1 GPD1L GPN1 GPN3 GPRC5D GPT2 GRK2 GRK6 GRPEL2 GSPT1 GSTO1 GSTP1 GTSE1 GUCD1 GUCY1B1 GXYLT1 H2AX
H2AZ1 H2AZ2 H3-3B HADH HADHA HAPSTR1 HASPIN HDGF HDLBP HEATR1 HEATR3 HELZ HEMGN HES6 HEY1 HID1 HIGD1A HJURP HLA-B HLTF HM13 HMBS HMG20B HMGB1 HMGB2
HMGB3 HMGCR HMGCS1 HMGXB4 HMMR HNRNPA0 HNRNPA1 HNRNPA2B1 HNRNPA3 HNRNPAB HNRNPC HNRNPD HNRNPF HNRNPR HNRNPUL1 HOMER2 HOOK2 HOOK3 HP1BP3 HROB HSD17B12 HSD17B4 HSD17B7 HSD17B8 HSP90B1
HSPA13 HSPA5 HSPD1 HTRA2 HYCC2 HYOU1 IARS1 ICMT ID2 IDH1 IDH2 IDH3A IDI1 IFI30 IFNAR2 IFRD2 ILF2 IMMT IMPDH1 INCENP INIP INSIG1 INTS6 IQGAP3 IREB2
IRF4 ISG20 IST1 ITGB1 ITM2C ITPR3 ITPRID2 ITSN1 IVD IVNS1ABP JPT1 JRKL JSRP1 JTB KANK2 KAT2B KAT6A KBTBD2 KBTBD8 KCNA3 KCNMB4 KCNS3 KCTD12 KCTD3 KCTD9
KDELR1 KDM4A KIAA1143 KIF11 KIF14 KIF15 KIF18A KIF18B KIF20A KIF20B KIF21B KIF22 KIF23 KIF24 KIF2C KIF3B KIF4A KIFC1 KLF13 KLHL8 KNL1 KNSTRN KNTC1 KPNA2 KRR1
LAMP5 LAP3 LARGE2 LASP1 LBR LDHA LDHB LDLR LDLRAP1 LEFTY2 LEPROT LGALS1 LGALS3 LGI2 LGR4 LIN52 LIN9 LIPG LITAF LMAN1 LMBR1 LMBRD2 LMNA LMNB1 LMNB2
LMO7 LOC102724023 LONRF1 LRATD2 LRP5 LRP8 LRR1 LRRC59 LSM3 LSM5 LSM8 LYAR LZTFL1 MACC1 MACROH2A1 MAD2L1 MAN2A1 MANF MAP4 MAPK1 MARCHF9 MARCKS MARCKSL1 MARS1 MASTL
MAT2A MAVS MBD4 MCM10 MCM3 MCM6 MCM7 MCM8 MCUB MED28 MEF2A MELK METTL16 METTL23 METTL26 METTL2B METTL4 MFAP1 MFAP3 MFSD2A MGAT5 MGLL MID1IP1 MIS12 MIS18BP1
MKI67 MKRN1 MLEC MMAB MMP12 MMS22L MOGAT2 MORC1 MOSPD1 MPP3 MPST MPZL1 MRE11 MRFAP1L1 MRPL18 MRPL21 MRPL37 MRPL40 MRPL9 MRPS30 MRTO4 MSH3 MSI2 MSMO1 MSTO1
MTDH MTFR2 MTHFD1L MTHFD2 MTHFR MTMR14 MTPN MTRR MUSK MVP MXI1 MYBL2 MYC MYCBP MYDGF MYEF2 MYH15 MYO6 MYO9B MYORG MZB1 MZT1 NAA50 NACC1 NANS
NAP1L4 NAPSA NARS1 NASP NAT8 NAV1 NCAPD2 NCAPD3 NCAPG NCAPG2 NCAPH NCBP1 NCOA3 NCOA7 NDC1 NDC80 NDUFAB1 NEDD1 NEK2 NEMP1 NFXL1 NHERF1 NHERF2 NHLRC3 NHP2
NHSL3 NIF3L1 NIP7 NIPA1 NIPAL1 NIPAL3 NLRP7 NOA1 NOL4L NOL6 NOLC1 NOP56 NPAT NPR2 NR1D1 NRN1 NRROS NSD2 NSDHL NSMF NSUN2 NT5C2 NTAN1 NTHL1 NUDT8
NUF2 NUFIP2 NUP50 NUP54 NUP88 NUSAP1 OAF ODF2 OGFOD1 ORC6 OSBP OSBPL10 OSBPL2 OSBPL8 OSTC OXNAD1 OXR1 P2RX5 P4HB PA2G4 PABIR2 PABPC4 PACSIN2 PAFAH1B2 PAG1
PANK3 PARM1 PARP1 PARPBP PBK PCYT2 PDCD7 PDE12 PDE7A PDIA3 PDIA4 PDIA6 PDLIM2 PDLIM7 PDP2 PDS5A PDXDC1 PDXK PECAM1 PEG10 PEX11B PFDN6 PFKL PGAM4 PGK1
PGM3 PGP PGPEP1 PGRMC2 PHB2 PHF6 PHGDH PHTF1 PICALM PIF1 PIGK PIK3C2A PIK3R4 PIM2 PIMREG PKMYT1 PLAAT2 PLCXD1 PLEKHF1 PLGRKT PLIN3 PLIN4 PLK1 PLK4 PLOD1
PLP2 PLRG1 PM20D1 POC1A PODXL POLA2 POLD1 POLD2 POLE3 POLK POLR1A PPIA PPIB PPIH PPIP5K2 PPM1K PPP1R7 PPP2R5C PPTC7 PPY PRC1 PRDX5 PRELID1 PRKCA PROSER1
PRPF19 PRPF38B PRPS1L1 PRR11 PRSS16 PRXL2A PRXL2B PSAT1 PSMA1 PSMA2 PSMC3IP PSMD6 PSME2 PSME3IP1 PSMG1 PSPC1 PSPH PSRC1 PTGR3 PTGS1 PTMA PTMS PTPN11 PTPN13 PTPN7
PTTG1 PUM3 PVR PYCR3 QDPR QPCTL QPRT RAB26 RAB33B RAB3D RAB7A RACGAP1 RAD18 RAD21 RAD23B RAD51 RAD51AP1 RAD54L RAD9A RALGPS2 RAN RANBP1 RAP1B RASA3 RASA4B
RASSF3 RB1CC1 RBBP4 RBBP5 RBM38 RBM8A RCAN1 RCC1 RCC2 RCCD1 RDH11 RECQL RECQL4 REEP1 REEP4 REST RFC3 RFC4 RFC5 RFT1 RFWD3 RGS12 RHBDD1 RHOQ RIMOC1
RLIM RNASEH1 RNF138 RNF168 RNF181 RNF185 RNF24 RNF26 RNF4 RNF41 RNFT1-DT RPAP3 RPL11 RPL36AL RPL4 RPL7 RPL7L1 RPLP2 RPN1 RPN2 RPRD1A RPRD1B RPS13 RPS20 RPS21
RPS6 RPS6KB1 RRAD RRAGD RRBP1 RRM1 RRM2 RRP1B RRP36 RSL24D1 RTN3 RTN4 RUMY1 S100A11 SACK1D SAE1 SAMD4B SAP130 SAPCD2 SAR1B SARAF SART3 SASH3 SASS6 SCARB1
SCD SCPEP1 SDF2L1 SDHA SEC22B SEC23B SEC24A SEC24D SEC61A1 SEC61B SEC62 SEC63 SEL1L3 SELENOI SELENOK SEMA3G SEMA4A SEPHS1 SEPTIN2 SEPTIN9 SERINC2 SERP1 SERPINE2 SESN3 SET
SF3A3 SFXN1 SFXN2 SGMS2 SGO1 SGO2 SH2D3C SH3BGRL2 SH3D19 SH3PXD2A SHCBP1 SHLD2 SHMT2 SIGMAR1 SIN3A SKA1 SKA2 SLAMF7 SLC16A10 SLC16A14 SLC19A1 SLC19A2 SLC1A4 SLC1A5 SLC22A10
SLC25A1 SLC25A15 SLC25A23 SLC25A36 SLC25A38 SLC27A3 SLC30A5 SLC30A9 SLC31A1 SLC33A1 SLC35B4 SLC35E1 SLC38A1 SLC38A2 SLC38A5 SLC39A14 SLC39A6 SLC39A7 SLC39A8 SLC39A9 SLC43A1 SLC71A1 SLC71A2 SLC7A1 SLC7A11
SLC7A5 SLC7A8 SLCO4A1 SLF1 SLFN11 SLFN13 SMARCD1 SMC1A SMC4 SMG7 SMIM15 SMIM30 SMOC1 SNAP29 SNAPIN SND1 SNIP1 SNRPA SNRPA1 SNRPB SNRPD2 SNX20 SNX5 SOAT2 SOCS2
SORT1 SPAG5 SPC24 SPC25 SPCS3 SPDL1 SPINDOC SPTAN1 SPTBN1 SPTLC2 SQLE SRC SREBF1 SREBF2 SRGAP2 SRMS SRP54 SRP68 SRP72 SRPK1 SRPRA SRPRB SRR SRSF1 SRSF10
SRSF2 SRSF3 SRSF6 SRSF7 SRSF9 SS18 SSR1 SSR2 SSR3 ST3GAL6 ST8SIA2 STAC STARD8 STIL STIP1 STK39 STK40 STMN1 STOM STOX1 STT3A STT3B STX3 STX7 SUCLG2
SUMF1 SUMO2 SUN1 SUPT20H SUPT7L SURF4 SUV39H1 SUV39H2 SUZ12 SV2C SYK SYNCRIP TAC4 TACC3 TAF15 TAF4B TAGLN2 TARS1 TBL1X TBL1XR1 TCEA1 TCERG1 TCF19 TCHP TDP1
TENT2 TERT TESK1 TFAP2C THAP2 THOC3 THRAP3 TIAL1 TICRR TIFA TIMELESS TIMM17A TIMM44 TIMP2 TK1 TLCD3A TMBIM6 TMCC3 TMED10 TMED2 TMED9 TMEM109 TMEM135 TMEM161B TMEM183A
TMEM184A TMEM214 TMEM39A TMEM43 TMEM64 TMEM9 TMEM97 TMPO TNFRSF13B TNFRSF17 TOMM40 TOMM5 TONSL TOP2A TOPBP1 TOR1B TOX4 TPGS2 TPM3 TPM4 TPPP TPX2 TRA2B TRABD TRAF7
TRAIP TRAM1 TRAT1 TREML2 TRIM11 TRIM24 TRIM36 TRIM44 TRIP13 TROAP TRPM7 TSPAN13 TSPAN3 TTC19 TTF2 TTK TUBA1B TUBA1C TUBA4A TUBB TUBB2B TUBB4B TUBE1 TVP23B TWF2
TWSG1 TXNDC12 TXNDC15 TYMS U2SURP UAP1 UAP1L1 UBALD2 UBE2C UBE2E2 UBE2J1 UBE2L3 UBE2L6 UBE2Q2 UBE2S UBE2T UBL4A UBQLN1 UCHL5 UCK2 UCP2 UFD1 UFM1 UFSP2 UGCG
UGDH UGGT1 UGP2 UHRF1 ULK4 UNC13B UNG UXT VAT1 VAV1 VCL VDAC1 VEGFB VKORC1L1 VPS26A VPS35 VPS72 VRK1 VTI1A WAPL WBP11 WDR62 WEE1 XPOT XRCC2
XRCC4 YARS1 YIPF5 YME1L1 YWHAB YWHAE YWHAH YWHAQ ZCCHC24 ZDHHC16 ZFAND1 ZFAND6 ZGRF1 ZHX1 ZKSCAN1 ZMIZ1 ZMPSTE24 ZMYND11 ZMYND19 ZNF146 ZNF24 ZNF257 ZNF41 ZNF432 ZNF519
ZNF598 ZNF765 ZRANB2 ZSCAN16 ZWINT
